ERK5-IN-2_CHP-212
Homo sapiens, Harmonizome dataset Tahoe Therapeutics Tahoe 100M Perturbation Atlas

ERK5-IN-2 perturbation in CHP-212 cell line (Tahoe Therapeutics)

Set type: drug perturbation
Association: gene-drug perturbation associations by differential expression of gene following drug perturbation
Measurement: gene expression by RNA-seq

Increased expression (100):
VCL, EEF2, HSP90AB1, AKAP12, ZMIZ1, FMN1, LPIN1, HELZ, MSI2, FAM13A, SEPTIN9, SPARC, TLE4, MAP3K1, VEGFA, FNDC3B, UBR5, SLITRK6, THSD4, DST, PPFIBP1, HNRNPC, ASH1L, MYH9, SOX9,
MYCN, HIVEP2, MED13, PHIP, HSP90AA1, ASAP1, STK38L, NCOR2, DTNA, PPM1D, DSCAM, LUC7L3, ZSWIM6, FAM107B, EEF1A1, PCBP2, NFE2L1, TPST1, ZC3HAV1, SRRM2, SDK1, ZC3H11A, PSD3, RPS12, SPTBN1,
INTS6, MYO1E, RPS2, DDIT4, MEIS2, NFAT5, TRIB2, RNF213, TIMP3, DYNC1H1, HSPA8, KMT2C, PDLIM5, USP9X, GPBP1, FERMT2, COL4A2, BRD2, RBM6, PDS5B, EEF1G, SLC6A6, TPM4, RNF150, CNOT1,
CEMIP2, ACTN1, KDM4C, PCM1, WAC, ARID5B, NIPBL, FAT1, MMP2, ASCC3, ADAMTS9, TPM3, BAZ1A, POTEF, APP, RPL7, SUPT5H, VMP1, EIF4G2, EIF2AK2, SLIT2, BNIP3L, ARHGAP9, ADAR, ACIN1

Decreased expression (100):
IGF2, GAPDH, NRG1, HSPA5, LIMCH1, GULP1, SYT1, DLC1, RPL35A, TOP2A, B2M, MBD5, MAP1B, PTMA, TMSB10, STC1, SCN9A, LINGO2, CENPF, NCAM2, CPED1, GPC5, ZBTB20, TMTC2, RPL19,
NUCKS1, ATRNL1, RPLP1, AKT3, MARCKS, RHOBTB3, RPS23, PABPC1, GARS1, ZNF804A, PRR11, RBMS3, IFI16, CADM2, TNRC6B, ADGRG6, EDEM3, KPNB1, MAP4, LRBA, PTPRG, RPL38, EIF1, DIAPH2, NME7,
GATA3, CCND1, STXBP5, VIM, KHDRBS1, DEK, SETD5, CEMIP, RPS6, MTHFD1L, LRRFIP1, RPS21, RPL12, P4HA1, AFF3, GDF15, KDM2A, NAMPT, RANBP17, COL4A6, SCG2, TXNRD1, SVIL, KCTD16, PHOX2B,
PHF14, CCAR1, CDH2, AP3B1, HS2ST1, CENPE, DDX50, RAB3GAP2, FNBP4, LCORL, UBA6, FLNB, SCLT1, MKI67, RPS5, TBC1D19, HNRNPK, TTC17, ARPP19, PALM2AKAP2, CCDC47, S100A6, SPAG9, TOMM20, ARL6IP1
